BRD-K14383477
Homo sapiens, Harmonizome dataset LINCS L1000 CMAP Chemical Perturbation Consensus Signatures

Set type: small molecule perturbation
Association: gene-small molecule associations by differential expression of gene following small molecule perturbation
Measurement: gene expression by L1000 assay

Increased expression (311):
PHKG2, AQP7, TMBIM1, DAPK1, CHAF1B, PER2, IL3RA, CBX6, MORN1, GDPD2, PDIA5, PLXNA3, PLTP, PSKH1, LRP4, RPS26, BCORL1, NMB, PLCH2, ANXA11, MYO1E, OPLAH, RETSAT, CHPF2, HNF1A,
PDE9A, BCL2L11, MAFG, SMARCC1, ATF7IP2, CYTH3, SCAND2P, GALNT2, PPP1R1A, PNLIPRP1, FOXJ1, MARCHF2, MAN2B1, PLXNB1, SLC37A1, CIDEC, CTSZ, ALDH18A1, GLI1, CRHR1, TMEM164, EFNB3, PLEKHA1, VPS13D, EFNA3,
NUDT18, PNMA3, CELA2B, GDPD3, POU2F2, IDH2, RGS6, PDE8A, DCTN2, POM121, CSGALNACT1, UNC5B, CLCN7, DUSP8, SIK2, ZBTB39, CUX1, SRCAP, SLC2A11, LSS, GORASP2, SGK2, CEBPE, MNMIP1, ROBO3,
PLPPR3, IL13RA1, IRF5, FOXC1, TM7SF2, OVOL1, TUT1, BLTP2, CTRL, VAMP7, NHLH1, PSMD11, USP20, TNPO2, PER1, RBMS1, CCL18, CCL17, HEBP2, EVL, AGPAT3, DENND6B, RPL4, DNAJA4, SOX2,
RASA4, RPS13, LRBA, CYP46A1, RPL23A, RPL41, MMP14, ALS2CL, RPL30, MAD2L1BP, GHSR, RPS15, THTPA, AGPAT4, DIDO1, DUSP22, CCL22, PICK1, LPCAT3, VRTN, RAMP1, BID, LMTK1, NKX3-2, AMFR,
TCF3, GAA, HOXC4, TRAPPC14, IL21R, TGM5, LRP8, MAPK3, POLDIP2, BARX2, CAMK2A, EIF6, FADS1, GPR162, TUBA4B, EPN1, AP3B1, CLK2, SOBP, PYY, RIMS3, TRIM25, TPPP, GYG2, LOXL3,
MUTYH, GCNT3, COL11A2, IL1R2, IBSP, GCGR, BICRA, MATN4, ZNF286A, MOK, DHRS9, CORT, ROM1, OCA2, KCNA4, RPS2, FOXG1, SBF1, ALOX12, MXD4, PTPRS, ZFHX2, NINJ1, ESPN, ACADS,
IDE, PEX16, ARID3A, TIMP2, PRDX6, IGF2-AS, AP1B1, CLN3, PARD6A, KCNH4, WASF3, N4BP3, MPI, VIL1, ATP6V0B, RPL39, TJP1, NR2E1, RFX3, TRAM2, CRYBG3, MYRF, MAPRE2, RBM17, APH1A,
PSD, BAG1, ADCY6, B3GNT3, PLAU, PLCD1, PEX2, SIT1, NUDT9, INPP1, SEMA4G, DCP1A, TRPM4, CIB1, RFX2, CS, PGD, ACOT11, PDCD4, LRCH4, PIK3C2B, FAM53B, LIPE, ISG20, IBA57,
THOC2, AAAS, GJC2, PCDHA5, GPR137, DNAAF8, LIMK1, NPHP4, PWP2, SETD1A, ALDOC, LRIG1, XYLB, TESK2, CRLF1, KRT3, STK24, MYBPC3, TEKT2, SLC9D1, GNL1, NADSYN1, MTMR4, INS, AVPI1,
PIGZ, COX5A, UBTD1, TREML2, CYP4F12, SLC19A1, B4GALT2, MAVS, ZBTB7B, INSR, ARHGEF18, FKBP6, HTR2B, HDAC11, TSNAXIP1, ABCA7, PARP16, CD5, RPS23, ST6GALNAC4, TJP3, PTGES2, HMX1, CTSE, PLD1,
SCD, TICAM1, NDST2, GIT1, FAM222B, GALNT12, AMDHD2, FURIN, INF2, ULBP2, CDH22, TRNAU1AP, RAD9A, UEVLD, LRP3, CTRB2, SAMD4B, KCNQ1DN, PLIN1, WBP1L, SEPTIN8, SLC35E3, SLA, SLC18A3, NOS1AP,
GLUL, PITPNM1, RPS21, SPP1, ZNF219, SAMD14, FBRS, ATP13A1, NFX1, DNAH3, PLD2

Decreased expression (301):
EXT1, LINC00588, GRM5, CYP4A11, RIMS2, KCNJ3, MMP27, PPEF1, UFM1, SUPV3L1, ZNF544, GRM7, TBC1D29P, PRR15L, ACTR3, TRPC3, CYP3A7, STK10, PSG9, HS3ST3B1, H2AZ1, KRTAP4-7, WNT16, NABP1, GIMAP6,
ITGAL, PTH2R, CYP3A4, TES, ADAMTS8, SLCO1B1, TRA2B, MYO1F, ZNF223, SLC8A1, DCC, CDH13, ATP8A2, RCAN2, ST8SIA3, HLA-F-AS1, GLOD4, C1QTNF1, SPRY4, SOCS3, LECT2, ITGA1, HMGB2, SH3TC2, MEST,
AP1M2, INSL3, DDX18, LATS1, IFITM2, ZNF174, MGST2, ABCB4, SLITRK3, RGN, H2BC14, FGF12, PIP, PAX1, CFHR4, DNAJB14, SCN7A, LINC01278, PMCHL1, BRIX1, RBM22, ADGRA2, AOX1, NEK1, MSL2,
DIAPH3, CFAP68, DNAJC28, PDZRN4, FZD10, ALDH3A2, APOBEC3A, CNGB3, CA10, ZNF410, XYLT1, GLRB, RNF43, TRIM3, BTG4, NID1, NOL10, HBD, PLK2, MAP3K20, CD5L, UBE2C, ZIC4, PPIP5K2, RTN2,
SLC2A2, FGL2, GRM8, KARS1, TNIP3, OR2B2, CFHR2, PPFIBP1, APAF1, FGF4, LEPR, SLC6A1, GPR18, COPS3, MIS18BP1, FGF14, HTR2C, TMEM39B, ITGA8, TAF2, SPANXD, DENR, EMC1, GABRA4, ABCC8,
RRP15, ABCB11, RACGAP1, ARL15, NUDT15, FKBP1A, MRPL48, NAV3, PLG, TRPM2, LRRTM4, ATG10, CD69, S100PBP, PCDH12, PTTG1, LBH, CMKLR2, RIPOR2, PRKAB2, LIN7C, TRMT5, PSMD5, CCND2, STX8,
PCDH11X, KRTAP1-3, MAGOHB, IL3, FUT1, ZKSCAN8, GALNT8, PIGK, RPH3A, TNNI3K, YRDC, RUNX2, AGTR1, PRKAR1A, ZPR1, EMID1, SUPT4H1, IFNA1, B3GALT2, MKKS, MRM3, PSG3, SLC35A5, ESRRB, ANO3,
EPPIN, YARS2, ZBTB6, SOS2, TRPC5, AADAC, COTL1, NPC1L1, IFNA5, C9, APCS, METTL4, SCGB1D1, ZNF780B, KNL1, CCL7, FOXN2, ADGRV1, CYP2A6, ARB2A, TMEM11, THYN1, TAF11, ANGPTL3, NGDN,
NFASC, HLA-DRB6, FCN2, KLHL29, PTPRG, PCLO, PSMB2, SF3A3, CAMSAP2, KRT23, ROBO1, FXN, PCSK1, RANBP17, MBL2, GABRA3, FBXW10B, NGFR, IFITM3, PDS5A, RAB1B, PARK7, MYL12B, LILRP2, SYN3,
HBBP1, HNRNPA2B1, POU2F3, SLC22A11, RAD21, CHRM3, KRABD4, DHODH, NCDN, TRIAP1, VIPAS39, ZWINT, HRH4, AIRIM, TFR2, ACTL6A, FGF20, PPP4R2, LAMC3, EXO5, KCNC4, CCL16, ZNF257, NME1, RIT2,
SELL, MRPS15, AP5M1, ACSL4, SEMA3E, NOVA1, CNR1, H2BC17, NUP153, SNRPE, UBE2K, CADM3, HSD17B3, USP27X, NR4A2, BTBD8, COX16, EMC6, LAG3, ZNF23, COX10, WSCD2, SAR1A, THSD4, GABRR1,
HNRNPH1, RND3, CDADC1, MYH3, HMGN2, HBB, COL4A1, ACKR5, TRMT112, BHMT2, HECW1, CSE1L, THAP12, NRIP3, TXNL4B, DLG2, G6PC1, MTMR8, CHRNA4, AMELX, ATXN3L, STAG3L4, MUC7, DCHS1, RIC3,
PSMG2
